Gene set: epirizole-1845
Species: Homo sapiens
Database: Harmonizome dataset CMAP Signatures of Differentially Expressed Genes for Small Molecules
Set type: small molecule perturbation
Association: gene-small molecule associations by differential expression of gene following small molecule perturbation
Measurement: gene expression by microarray

Increased expression (98):
- ACTR3B (actin related protein 3B)
- APOC1 (apolipoprotein C1)
- APOE (apolipoprotein E)
- ARFRP1 (ARF related protein 1)
- ARHGAP44 (Rho GTPase activating protein 44)
- ARHGDIA (Rho GDP dissociation inhibitor alpha)
- ARNT (aryl hydrocarbon receptor nuclear translocator)
- ASPSCR1 (ASPSCR1 tether for SLC2A4, UBX domain containing)
- ATOSB (atos homolog B)
- BIK (BCL2 interacting killer)
- BMAL1 (basic helix-loop-helix ARNT like 1)
- BTD (biotinidase)
- CACYBP (calcyclin binding protein)
- CAMK2G (calcium/calmodulin dependent protein kinase II gamma)
- CAV1 (caveolin 1)
- CCDC71 (coiled-coil domain containing 71)
- COLQ (collagen like tail subunit of asymmetric acetylcholinesterase)
- COPS8 (COP9 signalosome subunit 8)
- CPPED1 (calcineurin like phosphoesterase domain containing 1)
- CRABP2 (cellular retinoic acid binding protein 2)
- CREBZF (CREB/ATF bZIP transcription factor)
- CSE1L (chromosome segregation 1 like)
- CUL5 (cullin 5)
- CXCL3 (C-X-C motif chemokine ligand 3)
- CXCR3 (C-X-C motif chemokine receptor 3)
- DTWD1 (DTW motif tRNA-uridine aminocarboxypropyltransferase 1)
- ERN2 (endoplasmic reticulum to nucleus signaling 2)
- FAM131A (family with sequence similarity 131 member A)
- FCAR (Fc alpha receptor)
- FDPS (farnesyl diphosphate synthase)
- FHIP2B (FHF complex subunit HOOK interacting protein 2B)
- GALNT2 (polypeptide N-acetylgalactosaminyltransferase 2)
- GK (glycerol kinase)
- GK3 (glycerol kinase 3)
- GNL3L (G protein nucleolar 3 like)
- GOLGA2 (golgin A2)
- GPS1 (G protein pathway suppressor 1)
- GTPBP4 (GTP binding protein 4)
- HCFC1R1 (host cell factor C1 regulator 1)
- HLA-DMB (major histocompatibility complex, class II, DM beta)
- HYAL1 (hyaluronidase 1)
- ICAM2 (intercellular adhesion molecule 2)
- IFNAR2 (interferon alpha and beta receptor subunit 2)
- KMO (kynurenine 3-monooxygenase)
- KRTAP2-4 (keratin associated protein 2-4)
- KYNU (kynureninase)
- LIMK2 (LIM domain kinase 2)
- LPAR1 (lysophosphatidic acid receptor 1)
- MAGOH2P (mago homolog 2, pseudogene)
- MAP3K1 (mitogen-activated protein kinase kinase kinase 1)
- MAP4 (microtubule associated protein 4)
- MIIP (migration and invasion inhibitory protein)
- MRPS12 (mitochondrial ribosomal protein S12)
- MRTFA (myocardin related transcription factor A)
- MSH3 (mutS homolog 3)
- NSD3 (nuclear receptor binding SET domain protein 3)
- PAK4 (p21 (RAC1) activated kinase 4)
- PCGF2 (polycomb group ring finger 2)
- PCOLCE2 (procollagen C-endopeptidase enhancer 2)
- PHLDB1 (pleckstrin homology like domain family B member 1)
- PIK3R1 (phosphoinositide-3-kinase regulatory subunit 1)
- PMS2P2 (PMS1 homolog 2, mismatch repair system component pseudogene 2)
- PNPLA4 (patatin like domain 4, phospholipase and triacylglycerol lipase)
- RALGAPB (Ral GTPase activating protein non-catalytic subunit beta)
- RANBP1 (RAN binding protein 1)
- RBM5 (RNA binding motif protein 5)
- REST (RE1 silencing transcription factor)
- RGS10 (regulator of G protein signaling 10)
- RHOQ (ras homolog family member Q)
- RPA4 (replication protein A4)
- RPL35A (ribosomal protein L35a)
- RUNX1 (RUNX family transcription factor 1)
- SCAND2P (SCAN domain containing 2 pseudogene)
- SCGB2A2 (secretoglobin family 2A member 2)
- SEMA3G (semaphorin 3G)
- SERINC5 (serine incorporator 5)
- SLC38A12 (solute carrier family 38 member 12)
- SLITRK5 (SLIT and NTRK like family member 5)
- SOS2 (SOS Ras/Rho guanine nucleotide exchange factor 2)
- STK11 (serine/threonine kinase 11)
- SUGP1 (SURP and G-patch domain containing 1)
- SWAP70 (switching B cell complex subunit SWAP70)
- TADA3 (transcriptional adaptor 3)
- TAF6L (TATA-box binding protein associated factor 6 like)
- TEX261 (testis expressed 261)
- TRAPPC13 (trafficking protein particle complex subunit 13)
- TUBGCP2 (tubulin gamma complex component 2)
- TULP3 (TUB like protein 3)
- VPS33A (VPS33A core subunit of CORVET and HOPS complexes)
- XRCC6 (X-ray repair cross complementing 6)
- ZNF177 (zinc finger protein 177)
- ZNF276 (zinc finger protein 276)
- ZNF668 (zinc finger protein 668)
- ZNF76 (zinc finger protein 76)
- ZNF767P (zinc finger family member 767, pseudogene)
- ZNF783 (zinc finger protein 783)
- ZNF8 (zinc finger protein 8)
- ZSCAN5A (zinc finger and SCAN domain containing 5A)

Decreased expression (99):
- AAAS (aladin WD repeat nucleoporin)
- ACOT8 (acyl-CoA thioesterase 8)
- ACVR2A (activin A receptor type 2A)
- ACYP2 (acylphosphatase 2)
- ADPRM (ADP-ribose/CDP-alcohol diphosphatase, manganese dependent)
- AGBL5 (AGBL carboxypeptidase 5)
- AKT1 (AKT serine/threonine kinase 1)
- ALPK1 (alpha kinase 1)
- AMIGO2 (adhesion molecule with Ig like domain 2)
- ANKRD13C-DT (ANKRD13C divergent transcript)
- ATG2A (autophagy related 2A)
- ATG4A (autophagy related 4A cysteine peptidase)
- ATG9A (autophagy related 9A)
- BATF (basic leucine zipper ATF-like transcription factor)
- BCL7C (BAF chromatin remodeling complex subunit BCL7C)
- BHLHE41 (basic helix-loop-helix family member e41)
- C1orf21 (chromosome 1 open reading frame 21)
- C22orf46P (chromosome 22 open reading frame 46, pseudogene)
- COX16 (cytochrome c oxidase assembly factor COX16)
- CTSD (cathepsin D)
- CYP2R1 (cytochrome P450 family 2 subfamily R member 1)
- DEAF1 (DEAF1 transcription factor)
- DEF8 (differentially expressed in FDCP 8 homolog)
- FKBP8 (FKBP prolyl isomerase 8)
- FKBP9 (FKBP prolyl isomerase 9)
- FLNB (filamin B)
- GPKOW (G-patch domain and KOW motifs)
- GPR63 (G protein-coupled receptor 63)
- GPR85 (G protein-coupled receptor 85)
- GTPBP6 (GTP binding protein 6)
- HOOK2 (hook microtubule tethering protein 2)
- HSPBP1 (HSPA (Hsp70) binding protein 1)
- IL24 (interleukin 24)
- IL4R (interleukin 4 receptor)
- INPP5A (inositol polyphosphate-5-phosphatase A)
- KAT2A (lysine acetyltransferase 2A)
- KRABD4 (KRAB domain containing 4)
- LAIR2 (leukocyte associated immunoglobulin like receptor 2)
- LMNB2 (lamin B2)
- LXN (latexin)
- MAP3K2 (mitogen-activated protein kinase kinase kinase 2)
- MBTPS2 (membrane bound transcription factor peptidase, site 2)
- MCRS1 (microspherule protein 1)
- MCTP1 (multiple C2 and transmembrane domain containing 1)
- MKLN1 (muskelin 1)
- MTERF4 (mitochondrial transcription termination factor 4)
- MYO1E (myosin IE)
- NDEL1 (nudE neurodevelopment protein 1 like 1)
- NUBP2 (NUBP iron-sulfur cluster assembly factor 2, cytosolic)
- OAS3 (2'-5'-oligoadenylate synthetase 3)
- PGM3 (phosphoglucomutase 3)
- PIK3R5 (phosphoinositide-3-kinase regulatory subunit 5)
- PMCH (pro-melanin concentrating hormone)
- POLR1HASP (POLR1H antisense, pseudogene)
- POLR3D (RNA polymerase III subunit D)
- PRR7 (proline rich 7, synaptic)
- PTDSS2 (phosphatidylserine synthase 2)
- PWP2 (PWP2 small subunit processome component)
- PYGB (glycogen phosphorylase B)
- QTRT1 (queuine tRNA-ribosyltransferase catalytic subunit 1)
- RAB11FIP5 (RAB11 family interacting protein 5)
- RANGRF (RAN guanine nucleotide release factor)
- RARS1 (arginyl-tRNA synthetase 1)
- RHOB (ras homolog family member B)
- RNF122 (ring finger protein 122)
- RPGR (retinitis pigmentosa GTPase regulator)
- S1PR4 (sphingosine-1-phosphate receptor 4)
- SHPK (sedoheptulokinase)
- SLC27A5 (solute carrier family 27 member 5)
- SLC29A3 (solute carrier family 29 member 3)
- SLC2A9 (solute carrier family 2 member 9)
- SMARCB1 (SWI/SNF related BAF chromatin remodeling complex subunit B1)
- SREK1IP1 (SREK1 interacting protein 1)
- STARD8 (StAR related lipid transfer domain containing 8)
- TAB1 (TGF-beta activated kinase 1 (MAP3K7) binding protein 1)
- TAOK1 (TAO kinase 1)
- TEC (tec protein tyrosine kinase)
- TERT (telomerase reverse transcriptase)
- TKFC (triokinase and FMN cyclase)
- TLCD3A (TLC domain containing 3A)
- TM7SF2 (transmembrane 7 superfamily member 2)
- TOR4A (torsin family 4 member A)
- TSPAN32 (tetraspanin 32)
- TTBK2 (tau tubulin kinase 2)
- TXLNG (taxilin gamma)
- UEVLD (UEV and lactate/malate dehyrogenase domains)
- ULK1 (unc-51 like autophagy activating kinase 1)
- USP19 (ubiquitin specific peptidase 19)
- USP5 (ubiquitin specific peptidase 5)
- WDR43 (WD repeat domain 43)
- XRCC3 (X-ray repair cross complementing 3)
- ZBED8 (zinc finger BED-type containing 8)
- ZDHHC11 (zDHHC palmitoyltransferase 11)
- ZNF16 (zinc finger protein 16)
- ZNF211 (zinc finger protein 211)
- ZNF215 (zinc finger protein 215)
- ZNF304 (zinc finger protein 304)
- ZNF37BP (zinc finger protein 37B, pseudogene)
- ZNF747 (zinc finger protein 747)
